# BRD-A24021119_NCGC00183696-01_VCAP_24.0_h_10.0_um

Organism: Homo sapiens
Source: Harmonizome dataset LINCS L1000 CMAP Signatures of Differentially Expressed Genes for Small Molecules
Set type: small molecule perturbation
Association: gene-small molecule associations by differential expression of gene following small molecule perturbation
Measurement: gene expression by L1000 assay

Increased expression (157):
1060P11.3, ACKR3, ADM, AGR2, ALDOC, ANXA1, AREG, ARHGEF40, ARMCX1, ASPN, ATF3, ATP1B1, AUTS2, BEX1, BIRC2, BIRC3, BMP2, BNIP3, BTG3, CA4, CADM1, CALD1, CCDC92, CD24, CD36,
CD9, CDKN1A, CEMIP2, CERS6, CILP, CLIC4, COL10A1, COL11A1, COL5A2, COMP, COXFA4L2, CPA3, CXCL14, DDIT4, DENND5A, DESI2, DKK3, DPT, EFHD1, EGFR, EGLN3, ENC1, ENPP1, EPYC, ERBB4,
F11R, FGL2, FHL1, FN1, FOXO3, GABARAPL1, GAS7, GJA1, GLUL, GPC4, GPNMB, GSN, HERPUD1, HES1, HILPDA, HMGCS1, HSPA13, HSPB8, IGFBP7, IGKC, IGL, IL32, INHBA, INSIG1, ITM2A,
JCHAIN, JUN, KLF10, LEFTY1, LRP4, LRRC15, LTF, LYZ, MAPT, MFAP5, MGP, MMP10, MMP7, MPZL2, MSMO1, MTHFD2, MXRA5, NEDD9, NFIL3, NIBAN1, NPC1, NTRK2, NUAK1, NUPR1, OLFM1,
OMD, P4HA1, PADI2, PDE4DIP, PEG3, PELI1, PFKFB3, PGK1, PLN, PPP1R3C, PTN, QKI, RAB11FIP1, RARRES2, RASSF2, RCBTB2, RGS1, RGS13, RGS2, RHOB, SC5D, SCD, SCGB1D2, SCGB2A1, SCGB2A2,
SELE, SEMA6A, SERPINF1, SFRP4, SLC1A4, SLC2A3, SMAD7, SORL1, SOX4, SPARC, SST, STK38L, SULF1, SYBU, TENT5A, TF, THBS1, THBS2, TIMP3, TIPARP, TLE1, TMEM47, TNFAIP6, TOX3, TPSAB1,
TSC22D3, TSPAN13, TUBB2A, UGP2, VCAN, XBP1, ZFAND5

Decreased expression (96):
PNKP, DPYD, SUCLG2, JADE2, ATP5MC1, SMARCD2, TARBP1, NME3, CKS2, MICALL1, APRT, SRSF6, CDKN3, SERPINB3, RUVBL1, POLR2I, DDX10, BOP1, F12, DKC1, SERPINB4, HMGA1, NUTF2, LY6D, FJX1,
ISOC2, CLGN, MAPK13, H2BC12, H2BC12L, MRPL12, COA3, MYC, CBR1, ALDOB, TUSC3, ATF5, TDO2, RPP25, PRMT1, GNG12, IMPA2, KIF20A, HPGD, CDC20, RRS1, RPP40, CDC25B, NME1, EIF4E,
CD47, BDH1, APEH, CTPS1, WDR12, NQO1, UTP18, MAGEA3, MAP3K5, BLTP2, CHI3L1, TRIP6, ELP1, B3GNT1, TRIM14, DNPH1, RFX5, UCHL1, MRTO4, HOXA10, DCTD, SYNCRIP, TIMM13, POLE2, PFKM,
DEFB1, NUP210, DCXR, NOP56, KRT10, MAGEA6, NIPSNAP1, ABCC4, ABCB6, UBE2S, ANPEP, NHP2, PPA2, TIMM9, UBE2C, SLIRP, DHRS1, WNT5A, EML3, SRM, CA12
